Gene list: CPC006 HA1E 24H-lonidamine-177.6
Species: Homo sapiens
Database: Enrichr library LINCS L1000 Chem Pert
Set type: genes differentially expressed after treatment with a drug or compound
Resource: https://clue.io/

Up-regulated or higher (79):
ACSF2, ADRB3, AFTPH, AK5, AKAP1, ANP32A, AP2S1, APOBEC3G, APOE, ARF6, ARHGAP25, ARID5A, ARL6IP1, ASRGL1, ASS1, ATP2B1, BTBD2, BTF3P11, C11ORF48, C2CD5, CABP5, CAMSAP2, CCDC22, CDH3, CDHR1,
CDK6, CEP97, COL8A2, CPA4, CTF1, CTRB2, CYP2W1, DAPK1, DCAF10, DLEC1, DNAAF2, DNAH9, DNAJC8, DPM2, DPY19L1, DRD2, DYNC2LI1, EDA, EIF2B3, EIF6, EP300, EPOR, ERLIN1, GABRA4, GABRP,
GNL3L, GPD2, GRID2, GTPBP1, GYS1, HDAC6, HSD17B11, HTRA2, IGHM, JUN, MAIP1, MFSD1, MVB12B, MYRF, NOP14-AS1, PLK1, PTK2B, RBM15B, RFC5, RHO, RRP8, SEC22B, SHB, SLC27A3, SNCA,
STXBP2, SYNGR3, TRIM13, UBE2C

Down-regulated or lower (100):
AASS, ACOX1, ADRB2, AKAP13, AKT1, ALDH9A1, ALDOA, APOOL, AQP1, ARHGAP28, ARL3, ASIC2, ATG5, ATP6V0E1, BAD, BIRC2, BTBD3, C6orf62, CA12, CAPN1, CBFA2T2, CCDC81, CCL5, CD36, CDK2,
CDKL3, CDKN2D, CLEC1B, CLPX, COLGALT2, CTDP1, DCAF6, DCK, DENR, DFFB, DICER1, DMPK, DNAJC9, DSG2, DUSP7, EDDM3B, EPS8L2, ERAL1, FDFT1, FGFR3, FLJ42627, FUBP1, GABPB1, GADD45B, GHR,
GMNN, GRN, GUF1, HADHA, HAUS7, HTR5A, IFRD1, IVD, JMJD7, JPT2, KATNA1, KCND3, KCNJ16, KIR2DS5, KNG1, LAMC3, LHCGR, MAPKAPK2, MARS1, MTA1, MYO10, NAXD, NKAPD1, NOTCH1, NPEPL1,
NR2E3, NRXN2, NUP133, NUS1P3, OXCT1, P4HA2, POP4, PPID, PPIL2, PTPN13, RECK, REEP4, RNF167, RPA1, RREB1, SLC2A6, STAMBP, STIMATE, TCP11L1, TEAD3, TENT4A, TP53BP1, TSKU, ULK2, XBP1
